# Ralimetinib dimesylate_NCI-H2347

Organism: Homo sapiens
Source: Harmonizome dataset Tahoe Therapeutics Tahoe 100M Perturbation Atlas
Set type: drug perturbation
Association: gene-drug perturbation associations by differential expression of gene following drug perturbation
Measurement: gene expression by RNA-seq

Ralimetinib dimesylate perturbation in NCI-H2347 cell line (Tahoe Therapeutics)

Increased expression (100):
- HSP90B1 (heat shock protein 90 beta family member 1)
- HSP90AA1 (heat shock protein 90 alpha family class A member 1)
- ERO1A (endoplasmic reticulum oxidoreductase 1 alpha)
- TRIO (trio Rho guanine nucleotide exchange factor)
- HSPA5 (heat shock protein family A (Hsp70) member 5)
- FNDC3B (fibronectin type III domain containing 3B)
- TMSB10 (thymosin beta 10)
- PLOD2 (procollagen-lysine,2-oxoglutarate 5-dioxygenase 2)
- ITGA2 (integrin subunit alpha 2)
- FAM13A (family with sequence similarity 13 member A)
- NPEPPS (aminopeptidase puromycin sensitive)
- ASPH (aspartate beta-hydroxylase)
- SOX4 (SRY-box transcription factor 4)
- LPP (LIM domain containing preferred translocation partner in lipoma)
- KMT2E (lysine methyltransferase 2E (inactive))
- PTMA (prothymosin alpha)
- YWHAZ (tyrosine 3-monooxygenase/tryptophan 5-monooxygenase activation protein zeta)
- HMGB2 (high mobility group box 2)
- NPM1 (nucleophosmin 1)
- TOP1 (DNA topoisomerase I)
- S100A6 (S100 calcium binding protein A6)
- WSB1 (WD repeat and SOCS box containing 1)
- ALCAM (activated leukocyte cell adhesion molecule)
- LIMCH1 (LIM and calponin homology domains 1)
- ZNF292 (zinc finger protein 292)
- HIF1A (hypoxia inducible factor 1 subunit alpha)
- PGK1 (phosphoglycerate kinase 1)
- ITCH (itchy E3 ubiquitin protein ligase)
- ELL2 (elongation factor for RNA polymerase II 2)
- MYO6 (myosin VI)
- KDM3A (lysine demethylase 3A)
- ATP1B1 (ATPase Na+/K+ transporting subunit beta 1)
- PRRC2C (proline rich coiled-coil 2C)
- GBE1 (1,4-alpha-glucan branching enzyme 1)
- P4HA1 (prolyl 4-hydroxylase subunit alpha 1)
- SREK1 (splicing regulatory glutamic acid and lysine rich protein 1)
- RAD21 (RAD21 cohesin complex component)
- SLC5A3 (solute carrier family 5 member 3)
- SEC23A (SEC23 homolog A, COPII component)
- RPS3 (ribosomal protein S3)
- STRN3 (striatin 3)
- RNF145 (ring finger protein 145)
- GPBP1 (GC-rich promoter binding protein 1)
- NAMPT (nicotinamide phosphoribosyltransferase)
- TXNIP (thioredoxin interacting protein)
- TMSB4X (thymosin beta 4 X-linked)
- KLF6 (KLF transcription factor 6)
- HNRNPU (heterogeneous nuclear ribonucleoprotein U)
- TAF1D (TATA-box binding protein associated factor, RNA polymerase I subunit D)
- RLF (RLF zinc finger)
- SPTBN1 (spectrin beta, non-erythrocytic 1)
- CPNE8 (copine 8)
- STAT1 (signal transducer and activator of transcription 1)
- UBA6 (ubiquitin like modifier activating enzyme 6)
- NCKAP1 (NCK associated protein 1)
- UGCG (UDP-glucose ceramide glucosyltransferase)
- TMEM165 (transmembrane protein 165)
- ARID4B (AT-rich interaction domain 4B)
- RPL18 (ribosomal protein L18)
- PJA2 (praja ring finger ubiquitin ligase 2)
- CTNNB1 (catenin beta 1)
- CDC73 (cell division cycle 73)
- CLIP4 (CAP-Gly domain containing linker protein family member 4)
- MARCHF6 (membrane associated ring-CH-type finger 6)
- BASP1 (brain abundant membrane attached signal protein 1)
- MAP4K5 (mitogen-activated protein kinase kinase kinase kinase 5)
- FBXO32 (F-box protein 32)
- PTPN12 (protein tyrosine phosphatase non-receptor type 12)
- BBX (BBX high mobility group box domain containing)
- FAM162A (family with sequence similarity 162 member A)
- TFG (trafficking from ER to golgi regulator)
- FUT8 (fucosyltransferase 8)
- GPCPD1 (glycerophosphocholine phosphodiesterase 1)
- FAM3C (FAM3 metabolism regulating signaling molecule C)
- MATR3 (matrin 3)
- PRRC1 (proline rich coiled-coil 1)
- SMURF1 (SMAD specific E3 ubiquitin protein ligase 1)
- CALR (calreticulin)
- BZW1 (basic leucine zipper and W2 domains 1)
- RBM39 (RNA binding motif protein 39)
- CDK17 (cyclin dependent kinase 17)
- CNOT2 (CCR4-NOT transcription complex subunit 2)
- RBPJ (recombination signal binding protein for immunoglobulin kappa J region)
- YBX3 (Y-box binding protein 3)
- UPP1 (uridine phosphorylase 1)
- PNISR (PNN interacting serine and arginine rich protein)
- RUNX1 (RUNX family transcription factor 1)
- CD47 (CD47 molecule)
- RPL32 (ribosomal protein L32)
- CD46 (CD46 molecule)
- YTHDC1 (YTH N6-methyladenosine RNA binding protein C1)
- CBX3 (chromobox 3)
- PUM1 (pumilio RNA binding family member 1)
- KMT2C (lysine methyltransferase 2C)
- OGA (O-GlcNAcase)
- SERPINB1 (serpin family B member 1)
- ARL6IP1 (ARL6 interacting reticulophagy regulator 1)
- NRIP1 (nuclear receptor interacting protein 1)
- TMF1 (TATA element modulatory factor 1)
- NAP1L1 (nucleosome assembly protein 1 like 1)

Decreased expression (100):
- POTEF (POTE ankyrin domain family member F)
- GAPDH (glyceraldehyde-3-phosphate dehydrogenase)
- ACTG1 (actin gamma 1)
- FN1 (fibronectin 1)
- PABPC1 (poly(A) binding protein cytoplasmic 1)
- IGFBP3 (insulin like growth factor binding protein 3)
- FTL (ferritin light chain)
- RPL35A (ribosomal protein L35a)
- UBC (ubiquitin C)
- NDRG1 (N-myc downstream regulated 1)
- RAB7A (RAB7A, member RAS oncogene family)
- APLP2 (amyloid beta precursor like protein 2)
- FTH1 (ferritin heavy chain 1)
- RPS23 (ribosomal protein S23)
- RHOA (ras homolog family member A)
- EIF1 (eukaryotic translation initiation factor 1)
- EGR1 (early growth response 1)
- ZSWIM6 (zinc finger SWIM-type containing 6)
- P4HB (prolyl 4-hydroxylase subunit beta)
- RPS29 (ribosomal protein S29)
- EIF4A2 (eukaryotic translation initiation factor 4A2)
- S100A10 (S100 calcium binding protein A10)
- HNRNPA1 (heterogeneous nuclear ribonucleoprotein A1)
- ASH1L (ASH1 like histone lysine methyltransferase)
- RPL8 (ribosomal protein L8)
- RPS13 (ribosomal protein S13)
- LOC112694756 (uncharaterized LOC112694756)
- SDC4 (syndecan 4)
- SAMD4A (sterile alpha motif domain containing 4A)
- TAPBP (TAP binding protein)
- KRT7 (keratin 7)
- F11R (F11 receptor)
- ATP5F1B (ATP synthase F1 subunit beta)
- MCL1 (MCL1 apoptosis regulator, BCL2 family member)
- HMGA1 (high mobility group AT-hook 1)
- CRABP2 (cellular retinoic acid binding protein 2)
- RPS10 (ribosomal protein S10)
- FBXO11 (F-box protein 11)
- EEF1D (eukaryotic translation elongation factor 1 delta)
- SEPTIN11 (septin 11)
- HNRNPC (heterogeneous nuclear ribonucleoprotein C)
- HLA-B (major histocompatibility complex, class I, B)
- EEF2 (eukaryotic translation elongation factor 2)
- EXT1 (exostosin glycosyltransferase 1)
- PGBD5 (piggyBac transposable element derived 5)
- YBX1 (Y-box binding protein 1)
- PHLDA2 (pleckstrin homology like domain family A member 2)
- BRD2 (bromodomain containing 2)
- RAN (RAN, member RAS oncogene family)
- INTS6 (integrator complex subunit 6)
- ARF1 (ARF GTPase 1)
- CCND1 (cyclin D1)
- MAP1B (microtubule associated protein 1B)
- TIMP2 (TIMP metallopeptidase inhibitor 2)
- MAL2 (mal, T cell differentiation protein 2)
- UGDH (UDP-glucose 6-dehydrogenase)
- KRT8 (keratin 8)
- GOLGB1 (golgin B1)
- RPS11 (ribosomal protein S11)
- CTSB (cathepsin B)
- SRSF3 (serine and arginine rich splicing factor 3)
- POLR2A (RNA polymerase II subunit A)
- ATF4 (activating transcription factor 4)
- TJP1 (tight junction protein 1)
- RPL31 (ribosomal protein L31)
- TMBIM1 (transmembrane BAX inhibitor motif containing 1)
- PPP1R13B (protein phosphatase 1 regulatory subunit 13B)
- NUFIP2 (nuclear FMR1 interacting protein 2)
- MAP1LC3B (microtubule associated protein 1 light chain 3 beta)
- SQSTM1 (sequestosome 1)
- USP53 (ubiquitin specific peptidase 53)
- ATP1B3 (ATPase Na+/K+ transporting subunit beta 3)
- SEC31A (SEC31 homolog A, COPII component)
- TM4SF1 (transmembrane 4 L six family member 1)
- TNFRSF10B (TNF receptor superfamily member 10b)
- G0S2 (G0/G1 switch 2)
- MDK (midkine)
- SLC34A2 (solute carrier family 34 member 2)
- KPNA4 (karyopherin subunit alpha 4)
- PLAU (plasminogen activator, urokinase)
- RABGEF1 (RAB guanine nucleotide exchange factor 1)
- GNB1 (G protein subunit beta 1)
- DDX5 (DEAD-box helicase 5)
- DLGAP3 (DLG associated protein 3)
- CANX (calnexin)
- HLA-A (major histocompatibility complex, class I, A)
- PPIB (peptidylprolyl isomerase B)
- NOCT (nocturnin)
- ENO2 (enolase 2)
- RBCK1 (RANBP2-type and C3HC4-type zinc finger containing 1)
- TRAF3 (TNF receptor associated factor 3)
- TPM4 (tropomyosin 4)
- MAGT1 (magnesium transporter 1)
- PALLD (palladin, cytoskeletal associated protein)
- RPS20 (ribosomal protein S20)
- CHKA (choline kinase alpha)
- AHNAK (AHNAK nucleoprotein)
- AZIN1 (antizyme inhibitor 1)
- SEPTIN9 (septin 9)
- LDHB (lactate dehydrogenase B)
